MAPK1 KD HUMAN GSE24592 SAMPLE 1833
Homo sapiens, KEA3, kinase perturbations GEO library

Content: genes that change after a single kinase is perturbed (GEO study)

Genes (303):
ABHD10 ACE2 ACIN1 ACSL1 ADM AGPAT3 AIDA AKIRIN1 AKR1C2 ANKRD10 ANKRD36B ANP32E AP3B1 APIP APOBEC3A APOBEC3B APOD ARHGEF40 ARL15 ARL4C ASAP1 ASPM ATAD2 ATP11B ATP2B1
ATP8A2 B3GNT2 BCLAF1 BICD2 BMPR2 BPGM C1GALT1 C5 CADPS2 CBFA2T3 CBX6 CCN2 CCNA2 CD320 CD47 CDC50A CDC6 CDCA3 CDCA8 CDK1 CDKL3 CEACAM5 CEACAM6 CENPE CEP192
CEP55 CHEK1 CHORDC1 CHST11 CLDN1 CLIC4 COCH COL4A6 CPAP CPNE3 CRYAB CSGALNACT1 CTPS1 CXADR CXCL1 CXCL10 CXCL11 CXCL2 CXCL3 CXCL8 CYP27B1 CYP4B1 DCAF16 DDX6 DDX60
DEK DEPDC1 DHRS11 DHX9 DIPK1A DKK1 DPEP1 DRC8 DTL DUSP6 EFEMP1 EGLN3 EGR1 EGR3 EIF2S3 EPRS1 ERCC6L FADS1 FAM169A FBXO5 FER FERMT1 FICD FILIP1L G0S2
GABRE GALNT1 GALNT4 GAS1 GBP1 GCHFR GLB1L GLUD1 GPNMB GPSM2 GTF2I HCAR3 HELLS HIP1 HJURP HLA-DRA HLA-DRB1 HMGN4 HOXC13 HPS5 HSP90B1 HSPA2 HSPB8 ICAM1 IFI44
IFI44L IFIT1 IGFBP3 IQGAP1 IREB2 ITGB3BP KATNBL1 KCNN2 KCTD9 KIF11 KIF15 KIF18A KIF20A KIF23 KYNU L1CAM LAMP3 LGALS3 LHX1 LINC00597 LINC00963 LRP2 LYN LYPLA1 LYRM1
MAP3K8 MAPK1 MCM10 MED18 MEGF9 METTL4 MFSD6 MGAT4A MIS18BP1 MLH1 MNAT1 MNS1 MOSPD1 MPDU1 MRPL52 MTCL1 MXRA7 MYBL1 MYC MYH10 MYO1B MYO6 MYOF NAA15 NAP1L2
NCAM2 NCAPG2 NDUFAF7 NEDD4 NEIL3 NFAT5 NFE2L3 NHLRC2 NMNAT2 NPAS3 NR1D2 NR2C2 NRBF2 NT5DC2 NUS1P3 NUSAP1 OAS3 ONECUT2 OXR1 P2RY2 PAK3 PARPBP PCID2 PDP1 PER3
PGCKA1 PGD PHACTR2 PIK3CA PLEKHA1 PLPP3 PLS1 PLSCR1 POLE2 PPP1R3C PPP1R9A PPP2R1A PPP4R3A PRELID3B PRRG1 PRSS23 PTK6 PTPRG RAB11FIP1 RAB31 RAD21 RAD51AP1 RASL11B RDX RFX7
RGS16 RND3 RORA RPGRIP1L S100A8 S100A9 SAMD9 SAMHD1 SCAMP1 SCCPDH SERPINA3 SERPINE2 SGPP1 SIRAL2 SLC1A2 SLC25A1 SLC2A6 SLC30A3 SLC35A5 SLC35F2 SLC4A8 SLCO4C1 SLK SMYD2 SNX5
SPIN1 SRBD1 STAG2 STAMBP STAT1 STRN3 SUCO SUZ12 SYNC SYTL2 TANC2 TBL1XR1 TCIM TCN1 TET3 TEX2 TFPI THNSL1 THUMPD1 TLCD3A TM6SF1 TMEM135 TMEM165 TMEM260 TNFAIP3
TNFRSF11B TNFRSF21 TNFSF10 TNFSF15 TOP2A TPK1 TPM4 TSPAN12 TSPAN5 TTC9 UBE2H UBE2W UBL3 UGT1A10 UGT1A4 UPK1A VASH2 VTCN1 WAC WASHC4 WWC2 WWP1 ZFP69B ZNF136 ZNF148
ZNF430 ZNF571 ZWILCH
